Set: AD-89-ID99_0.1uM
Species: Homo sapiens
Database: Harmonizome dataset NIBR DRUG-seq U2OS MoA Box Gene Expression Profiles
Description: Dose=0.1uM, Furosemide [USAN:USP:INN:BAN:JAN], Antidiuretic targeting CA1, CA4, CA5A, TPMT, CA5B (Novartis, 3440)
Link: https://pubchem.ncbi.nlm.nih.gov/compound/3440
Set type: drug perturbation
Association: gene-drug perturbation associations by differential expression of gene following drug perturbation
Measurement: gene expression by RNA-seq

Increased expression (10):
- PRRX2 (paired related homeobox 2)
- APRT (adenine phosphoribosyltransferase)
- HSPB1 (heat shock protein family B (small) member 1)
- RRP9 (ribosomal RNA processing 9, U3 small nucleolar RNA binding protein)
- LMNA (lamin A/C)
- LOC112694756 (uncharaterized LOC112694756)
- COX8A (cytochrome c oxidase subunit 8A)
- NDUFB7 (NADH:ubiquinone oxidoreductase subunit B7)
- RPL18 (ribosomal protein L18)
- RNASEH2A (ribonuclease H2 subunit A)

Decreased expression (7):
COA4, NUDT4, TMED2, GPHRA, NIP7, MAP2K1, ATP6V1G1
